NFYB (DataSet_02_24)
Homo sapiens, KnockTF

Method: differential expression after knockdown or knockout of a transcription factor or cofactor; direction is not given

Most changed genes, in the source's order (500):
CYP4X1, PROM2, AMDHD1, PRTG, STOX2, NAALADL2, DPYSL5, PKHD1L1, SCHIP1, SIDT1, KRT78, CHRFAM7A, NOVA1, GDNF, EPS8, LOC100240735, ATP6V1G2, NOS1, MRO, CLEC5A, TFEC, ADAM12, PRDM5, PAG1, ESR1,
SPAG17, RASGRF1, CNTN5, DUSP2, COL25A1, CHIT1, B3GAT1, P2RY10, MDFI, ERBB4, ADA2, MOG, CADPS, ZNF423, RFX4, DNAH2, MTUS1, LMO3, CHRNA3, LIN7A, NR5A2, DPP6, MTUS2, PCDH10, H4C12,
EMX2OS, ZMAT4, ANOS1, CD209, ZNF462, TNC, MAGEB16, MYL7, BMP7, CCN6, AQP2, LILRB1, RSPH10B, SPON1, GRIK2, SOX7, PCDHA10, SHE, DPYSL3, F13A1, MMP10, LSP1, MATN3, SYCP3, BCL11A,
RIMKLA, KLKP1, FOLR2, MYO5C, MIXL1, LOC388942, PLAC8, ADAM28, ADCY2, PSD3, SRL, STEAP4, PAQR5, KLK5, BNC2, DDX25, SHD, CYP2B6, JAG1, NXPH1, GLB1L3, PRELP, SLC35F1, ITK, MIR17HG,
PODN, ARSI, CREB3L3, CCNA1, KRTAP24-1, LIF, CACNG7, SLC4A4, IRAK3, PARVG, SLC38A11, RPL13AP3, PMEPA1, WWC1, OGFRL1, GABRA2, CDH16, OR4D9, SPRR3, SLC6A4, SYT8, OR2T8, TFPI2, ACTC1, VCAN,
TBC1D9, DNAH6, UNC80, PTPRD, ABCA9, NECAB2, PLA2G2A, CLNK, NEK10, CAP2, LOC100130950, SPATA6, CD6, SNAP91, ADCYAP1R1, KLHL31, GRIK3, PCSK1, ZNF829, PLA2G4E, DBIL5P2, COL4A6, WDR87, PGBD3, CCDC110,
IGDCC3, APOC2, CRIP3, GPR141, FBN3, CALCRL, SLC1A3, CGNL1, FAT3, GSDMA, CYP4F8, ADRA2B, FCRL3, SHANK2, EPB41L4A, TYROBP, PART1, TMEM174, LRRTM1, ELSPBP1, MAMLD1, MSH4, RIPOR2, SLC47A1, TTC16,
KCNH6, CD34, ZHX2, LRRC19, SLC24A3, NEURL1B, ADH1C, BMAL2, PCOLCE2, OPN1SW, BARX2, SH2D1A, C4BPA, HDX, SLC15A1, ABCG5, ALOXE3, TRIM31, PLA2G4D, ASB18, LILRB4, SORBS2, ZFP28, PTPRZ1, WNT5A,
TFCP2L1, C1orf21, SMO, ABCC12, PADI1, CNDP1, DOCK1, TUBA3E, SCNN1B, GJC1, GRM7, ARHGEF33, GNAT2, INSYN2B, TAC4, ACTL9, CD300A, AMOT, LENEP, FAM180A, CACNA2D4, CMTM7, SIGLEC6, FMO1, SLC6A1,
MEGF11, SMTNL2, LAMA2, CRX, C6, DSG3, ADAMTS18, NPY5R, ONECUT1, KRT222, SELPLG, SKAP1, PDE1A, RPL31P11, ABCG4, FLI1, DNAH9, PDGFRA, BHMT, GRAMD1B, ACSS3, EFEMP1, B4GALT6, NLRP3, ACSM2A,
FLJ21408, ATCAY, CYP3A43, NRN1, CYP39A1, FRG2C, EBI3, FCRLA, GRM4, PDE6A, CLU, PTPN3, KCNQ2, PGM1, SLC14A2, NPFF, ZMYND15, FBXO40, NSG2, FAM20C, ZFP3, TMEM220, PAX5, ANKRD36BP2, ABCC6P1,
CD200R1L, FOLR3, GPR19, ANK2, UNC5B, TBX5, TSPAN8, SHISA9, UPP1, CCDC68, PLCB4, LPP, FBXW10B, PAK3, LRMDA, WFIKKN2, PLXNA4, TGM4, LOC100422737, CPZ, HSD17B2, CCL22, FCRL5, CD300LG, FZD6,
KCNJ10, RPSAP52, MUC5B, TRIM6-TRIM34, PKD2L2, AMOTL2, RFPL1, SHROOM4, NRXN1, AZGP1, MYO1A, CDH12, KCNMB2, H4C2, ARMS2, RAET1K, TMEM119, CAPN11, OR4N3P, EPHA3, NAV3, ISM2, NEFM, CYP2C18, CLIC5,
UPK1B, TNR, ATP10B, ARHGAP40, SIRPD, KLRD1, SOX3, GABRB2, OLFML2B, OTOP1, GBX1, TTLL6, LRRC15, RGS6, CCK, RAD51AP2, RBP1, MARVELD3, EPHA1, SLC36A2, KLHDC9, GLOD5, FRMPD1, SYT6, HUNK,
EFNA5, ZNF471, GSTM5, CSF2, HTRA3, HRH2, VSX1, HRG, MMRN1, PKD1L1, ZNF382, C1orf115, SLC26A5, OR11A1, GADD45G, SLC9A9, ARHGAP10, HGFAC, IGFBP2, ADAM18, FABP5P3, TRIM39-RPP21, SCARNA13, MGAM, OR7G3,
HCST, FHL1, KCNC2, LINC03040, PRSS2, PRDM6, SLC22A2, LOX, ALDH3B2, RGS8, KAAG1, SYN2, CXCR1, B3GALT5, PRKG1, CYP2A6, CYP17A1, CAV3, GREB1L, C1QC, CLSTN2, ALB, GRIN2A, GJA5, SLCO3A1,
SERPINF2, FAM170B, FAM161A, IL1RN, SGCG, PSG3, COL27A1, MOBP, FGF8, FERMT1, SPMAP2, ZC3HAV1L, ADAMTSL3, BNC1, GADD45B, GNG4, FBLN7, FXYD4, LOC100289650, HLA-DRA, TDRD10, OR10J3, PDE5A, ATXN1, GPM6B,
RNF112, LOC284632, PCDHGC3, FRG2B, KCNH8, ACSM2B, TMEM130, ANKRD53, AP1M2, MARCKS, GALR2, ENPP1, TSSK2, LOC100128398, CNTLN, LY75, KLHL4, ATP13A4, SYT2, EGFR, B3GNT7, CADM3, GPR4, LCK, PGPEP1L,
C5orf47, CYP26C1, JAKMIP3, GAS2L2, C16orf89, MUC4, PRSS8, MYO1B, LRRC25, LGALS3BP, SLC4A7, SYT15, BACE2, LEFTY2, MYT1L, SAMD11, AIM2, STMN4, JCAD, TMEM105, SPDEF, CD244, ABCC8, HAL, PROC,
N4BP2L1, CCDC40, LRRC4C, LRTM2, NPNT, CXXC4, OR7G2, CTAG1B, ZNF860, RPPH1, ELF5, RBFOX1, PDE10A, DTX3, SP5, TBC1D29P, CD44, PI16, CD36, CALCR, PLA2G3, PLXDC2, HTR2B, ENPP2, GPX2
